BD-36-VB52_0.1uM
Homo sapiens, Harmonizome dataset NIBR DRUG-seq U2OS MoA Box Gene Expression Profiles

Dose=0.1uM, Galeterone, Cytochrome P450 CYP17 (17alpha-Hydroxylase/C17-20 Lyase) Inhibitors;Androgen Receptor Antagonists targeting AR, CYP17A1 (Novartis, 11188409)

Link: https://pubchem.ncbi.nlm.nih.gov/compound/11188409
Set type: drug perturbation
Association: gene-drug perturbation associations by differential expression of gene following drug perturbation
Measurement: gene expression by RNA-seq

Increased expression (3):
GNAS, C19orf33, RPS28

Decreased expression (3):
TSKU OSBPL5 PPRC1
